Set: CPC012 ASC 24H-BRD-A20697603-10.0
Species: Homo sapiens
Database: Enrichr library LINCS L1000 Chem Pert
Set type: genes differentially expressed after treatment with a drug or compound
Resource: https://clue.io/

Up-regulated or higher (120):
A4GALT, AK1, ANKRA2, ANKRD17, ANXA11, ANXA2P1, APEH, ARHGEF6, ARID1A, ATP6V1E1, AURKA, BAP1, BMAL2, BMP15, BSPRY, C1QB, C5, C6orf62, CACNA1D, CAPN11, CBX3, CCDC106, CCL25, CCND1, CDC5L,
CFH, CHEK1, CHI3L1, CHMP6, CLEC16A, CMKLR1, CNTN1, COL1A1, COPS7A, COQ7, CPN1, CROCC, CST8, CTBP1, CXCL10, CYP2R1, CYP3A43, CYP46A1, DDX23, DDX28, DERA, DHRS2, DICER1, DIXDC1, DLEU2,
DMXL2, DNAJA3, DPM2, DR1, DVL1, DYNC1LI1, E2F2, ECD, ELAC2, ELOVL5, EML3, ENTREP3, EOLA1, ERG, ERLIN1, FN1, FOXC2, GAPDH, GLRA3, GMPPA, GRIK1, GSC2, GUCA1B, GUCY1B1, HADHA,
HINT1, HNF4G, HNRNPH2, HSP90B1, HSPH1, HTATSF1, IGHM, KIF15, KLHL26, LAMB4, LOC220594, LSM14A, MPIG6B, NOSIP, NQO2, NREP, NRL, NUP214, NUSAP1, OXSR1, PHGDH, PLSCR2, PRB1, PSG6, PSIP1,
PSMC6, PTK2B, PXDC1, RBM48, RFC5, RIMS2, SLC29A1, SLC35A1, SMC1A, SMG7-AS1, STIMATE, TATDN2, TIMP2, TKFC, TLL2, UBE3B, UBQLN2, VWA7, WASHC3, ZNF586

Down-regulated or lower (229):
ABCC6, ABCF2, ABHD5, ACAA2, ADAM17, ADAMTS6, ADAR, ADH5, ADRB3, AHCYL2, AKT1, AKT3, ALDH6A1, ALG12, ANGEL2, ANK2, ANKRD2, ANXA2P3, AP2B1, APC2, API5, APOA1, APOC4, APRT, ARHGDIB,
ASAP2, ASGR2, ATF4, ATMIN, ATP2A3, ATP5MJ, ATP6V0C, ATP6V0E1, ATP9A, ATXN2, B3GAT1, BAD, BBIP1, BBS10, BCKDHB, BCLAF1, BCR, BFAR, BHLHE40, BLCAP, BPIFA1, BRD3, BTF3, C14orf93, C19orf53,
C2, C2CD2, CA3, CACNA1I, CAP2, CARD10, CASP2, CCDC33, CCDC40, CCL18, CCL5, CCL8, CD164, CD1B, CD33, CD4, CD40, CD47, CD55, CD7, CDC14A, CDC14B, CDC16, CDC20, CDH2,
CDKN2D, CEP97, CETN3, CFLAR, CHAD, CHD7, CHD8, CHL1, CHN1, CHN2, CHRNA4, CHUK, CIAPIN1, CIZ1, CLDN18, CLEC5A, CLINT1, CLN3, CLTA, CMA1, CMPK1, CNOT3, COCH, COL4A3, COPE,
COPZ1, CPNE3, CPNE6, CR2, CRK, CTNNA1, CYP3A4, CYTH1, DAB2, DCK, DDAH1, DEGS1, DEK, DHRS7, DHX29, DLEC1, DNAJC9, DOCK6, DUSP3, EFNA4, EHMT1, EIF5B, ELAVL4, ELOC, ENOX2,
ENPP1, EPM2A, EPS8L2, ERBB2, ETF1, EVA1B, EXOSC4, EYA2, FLJ42627, FPR2, FTSJ1, GABPA, GFAP, GHR, GJB5, GNAO1, GRK3, GRM5, GRN, GTF2E1, HBB, HES2, HESX1, HLCS, HNRNPD,
HNRNPL, HOXA6, HOXC10, HPCAL4, ICAM3, ID4, IDH3A, IFI44L, IGF2R, IGFALS, IHH, IKBKB, IL1A, ILF2, INF2, ING1, IQGAP1, IQGAP2, JMJD7, KANSL1L, KAZN, KCNK15, KDSR, KIR2DS5, KLRD1,
KYAT3, LINC00574, LINC01565, LOC100287387, LRRC41, LSR, MAPKBP1, MEP1A, MFSD1, MSH6, MTCL1, MYL9, NEU2, NOS2, NOTCH1, NOTCH2, NPHP4, NR4A3, NRCAM, NRF1, NRSN2, NRTN, NRXN1, NTRK2, NUP133,
OXSM, P2RY14, PAK4, PCLAF, PECR, PIGB, PLCE1, POP4, PPIA, PPP1R7, PSMG1, PSTPIP1, PTPN21, PYGL, RAB27A, RADX, RNMT, SHC1, SLC5A6, SLITRK2, SNHG32, SRC, STAT5B, TENT4A, TIMM17B,
TOX4, USP14, VENTXP1, WSB1
